Organism: Homo sapiens
Source: Harmonizome dataset LINCS L1000 CMAP CRISPR Knockout Consensus Signatures
Set type: gene perturbation
Association: gene-gene associations by differential expression of gene A following perturbation of gene B
Measurement: gene expression by L1000 assay

Increased expression (249):
XIC, HSPA1A, SCGB2A1, S100A9, S100A12, CYP4B1, ABLIM1, MAFB, PODXL, CITED2, GBP2, PSCA, TPBG, TACSTD2, ACSL1, PFKFB3, SLPI, KRT23, CD55, MSLN, CHP1, SERPINB5, ANO1, TNFSF10, TCIM,
TRIM29, CEACAM6, EGR1, DDX21, MUC16, RBMS1, SERPINA1, TNFRSF10B, S100A8, IL1RN, CA2, LY6D, PXDN, TLR4, CSRP3, TBC1D8, IL32, LMO2, CSTB, KRT13, UCP2, SPRR1B, RGS13, UPK1B, KRT17,
MMP10, SIK1, SGK1, TAP1, MGLL, KRT16, SLC6A14, CEBPB, MIR22HG, MAST4, NCOA3, SPRR3, NNMT, IDO1, CLEC2B, SMAD3, ACKR3, KRT6A, SCGB2A2, VAMP8, MAPK6, MS4A3, PITX1, DNAJA3, TFRC,
CRISP3, RPL10, SLC2A1, PROM1, FABP4, ALOX5AP, BLTP2, FOLR1, LRIG1, TLCD3A, RGCC, S100A2, SH3BP4, EPHA2, EIF2S3, DNAJA1, CD40, FZD10, S100P, FXYD3, DDX3X, LY96, OXA1L, SOX4, PPL,
FOXO1, RRAGD, TNNC1, PLK2, FOSB, AHNAK2, CP, NPAS2, GABRE, MAN2A1, CLDN10, DEFB1, ADAT1, EREG, HSPH1, LAMB3, KLF4, TCN1, GALNT14, FRY, ADAM28, CTSA, CYBB, SEC14L1, RELB,
ABCG1, IFI44L, FOSL2, KLF5, BCL2A1, ANXA3, MCL1, TMPRSS4, PPP1R15A, TNFAIP2, GAREM1, PMAIP1, BCL6, BMP2, CYP26B1, MAGEA3, CDH13, THBD, HP, ZYX, IMPA2, CD14, MX2, SLC2A10, GALNT3,
AIM2, RASSF2, SERPINB2, SERPINB4, BAG3, S100A11, CTSE, RHCG, DST, KRT7, AQP3, TFF2, SPRR1A, SPINT1, SCEL, LYPD3, GSTA1, HECA, SETD5, APOL1, BRD2, SLC31A2, CPD, TNFRSF21, SPRR2B,
HNMT, COPS7A, IL17RA, YBX3, TMEM45A, TBL1X, HBEGF, TRPS1, EMX2, MED1, SCGB1D2, BRD4, MEF2A, UBE2G2, RREB1, RC3H2, RAPGEF2, CYB5A, LAPTM4B, TPP1, NEU1, LRRFIP1, LY6E, MITF, SERPINB3,
ENSA, KLF6, PFDN2, ANXA10, NR4A2, GPNMB, CD59, PKM, GPR87, HSD17B2, JUP, MUC5AC, S100A14, SMC1A, ASAP1, IFIT3, SIRPA, RAB3GAP2, ZNF750, PLPP2, LAMC2, SCNN1A, SCARB2, CSTA, GLG1,
SLC38A1, F2RL1, IARS2, ETS2, IFI27, GPR137B, DUSP7, NOP16, CRK, CHAC1, MID1IP1, HMOX1, EGR3, FGG, HAL, PKD1P1, APOBEC3A, DSC2, MAP4K4, MMP2, ZCCHC2, KLK10, SOD2, DSG3

Decreased expression (249):
RPS4Y1 EIF1AY CASP10 KDM5D CD320 NID2 LGALS1 FRZB CHKB SRPX JCHAIN ZNF589 MAOA SIRT3 OLFM4 PCP4 DIPK1A CLCA1 SNAP25 SRC NCAM1 SERPINF1 DLK1 ELN CTSZ
STMN2 ATP10B RTN1 GPA33 NIPSNAP2 MXRA8 SLC26A3 FCGBP NELL2 DCXR PLA2G2A CDCA4 FEZ1 FAM171A1 CCP110 FABP1 APOD SPOCK1 MS4A12 UGDH RELN AEBP1 TSPAN7 DDX3Y HS3ST2
AKR7A3 DHDDS TMT1A CA4 RB1 KCNJ16 CEACAM7 MDK SRGN RNF43 HMGCS1 TUBB2B CD177 SERPINE2 MEN1 CHN2 ZG16 NEFH CLDN3 PTP4A2 IFITM1 RCBTB2 CEP15 CYP1B1 TG
NRN1 IGSF1 CITED1 SYT1 NOX1 CLDN8 ABCA8 BEX1 GAL TPSAB1 SPARC PTGDS MZB1 TMEM255A COL4A5 CD99 ACAT2 TPD52 STK10 LRP4 LCN2 PDGFRL GGH FST COL14A1
HTRA1 LMOD1 SERPINA3 FXYD1 MYBL1 MUC2 HMGN4 HLA-DQA1 LEFTY1 IQCK RARRES1 CYP51A1 LAMP5 CPVL DPYSL3 KRT20 SCUBE2 CTNNB1 VWA1 RAD21 SMYD3 SOX10 DNTT LTF PTN
HMGB2 JADE3 MEIS2 SFRP1 PLGRKT UCHL1 FABP7 PCCA PRR5L NME4 GUCA2A SNX10 DEGS1 CHRNA3 ARID4A DIXDC1 CDH17 RNF144A PNKP CD48 TMC5 SUB1 CD8A ID4 FUT8
ZNF423 MAP2K6 ESD FBLN1 BIN2 ITM2C ADH1B RFC5 SORBS3 FHL1 INSIG1 ARHGAP15 A2M CXCL12 SYBU SELENOF WWTR1 TMEM38B AKT3 S100B CCL5 PBX3 AKAP12 EMP3 ZBTB20
UGT2B17 SFRP4 BHLHE41 SEC23A SNX4 ACOX2 OGFOD3 LRRN3 MEP1A DUOX2 CDKN2C SLC46A3 SEPTIN10 PNMA8A TGFBR3 NBL1 NVL PSMD13 REG3A CERS6 PDLIM3 DIRAS3 LGALS3BP APLNR DNAJC6
KCNMB1 IL2RG PARM1 SKP2 RBM3 ITGB3BP AHCY CHPT1 SCD5 NR2F1 SORBS1 PDE9A MLF1 IFT74 SDC3 IGFBP6 CGRRF1 NETO2 LPAR6 GPM6B CES1 NUDT11 CLMN PYCARD USP9Y
LPAR1 MXRA7 JAM3 METRN SIDT1 GATM TERF1 TUBA1A TMEM106C SKIC3 SEMA4G TBC1D31 PER3 VAV3 DHCR24 ACYP1 LACTB2 ZNF606 TENM1 SIGIRR PEG10 ELK3 ZSCAN18 WNT5B

Gene list: PHTF1
putative homeodomain transcription factor 1.  (NCBI Entrez Gene Database, 10745)
Link: https://ncbi.nlm.nih.gov/gene/10745
